Organism: Homo sapiens
Source: CM4AI KOLF21J CRISPRi Gene Perturbation Atlas, Harmonizome

Up-regulated genes (250):
OR9A4, PPP1R3G, S100G, MUC22, TMEM176B, TFG, RNASE9, GNGT2, ASIP, PCDHGB3, JMJD6, ENDOU, UBE2L6, HEPACAM, NID1, SLC6A12, MMP12, FBXO16, LGI2, FBXO47, C11orf87, PHF21B, SLC30A10, GJB3, PDZD9,
MAP6D1, FOXE1, KCNAB2, TECRL, TXNDC8, GAD2, KHDC1L, OR13G1, CPHXL2, SMIM9, LRRC74A, URAD, OXT, NOTCH2NLB, GJC2, CENPH, GARS1, SLC7A11, GPRC5A, PCDHA3, KLRK1, OR52H1, BIRC7, SPANXC, RASSF8,
ASGR2, MINAR2, HNF1B, GAS2L2, CHST5, TNIP3, FAM181B, GPRASP3, CD34, CELF3, CD27, PKHD1L1, ARHGEF25, SIM1, SPMIP10, MAMDC4, EXOC3L1, ACP4, POTEI, DUSP11, AVPR1B, LYN, ADAM32, VN1R2, CYP17A1,
SERTAD3, SCRT2, UROC1, SPP2, EPHA5, SYNM, PLA1A, NKD1, RPS6KA2, CYP3A43, BFSP2, MLN, MISP, C2orf66, PTTG2, WFDC11, RNF208, WDR64, SLC46A3, PCDHGA3, ANXA10, TRPM8, ZNF593OS, CMTM2, CHRNA10,
PCDHAC2, SARNP, NECTIN4, SMC2, STING1, PRDX4, MYOT, SPATA31H1, TPD52L1, GCGR, CELF6, DUOXA1, OR4M2, ABCA8, LRRD1, HES7, KCNAB3, RAB11FIP3, SOAT2, SLC2A9, TAS1R2, LIN54, MAGEB17, FRG2C, TCP11,
ZPLD1, CARS1, VSIR, LTB4R2, LRRC37B, CUBN, LOC124904411, SIX3, STRBP, OXER1, MAL, UNC93A, GREP1, TEX48, ORC6, GARIN1A, DCPS, OPN4, GSG1, SEPTIN8, CIMIP2B, CFAP99, UNC13C, TMC2, UXT,
POSTN, TKTL1, MYPN, VPS54, ANXA2R, CCDC198, MTTP, ROM1, TULP1, CD300LG, GALK1, TSKU, POLA2, HLA-G, EVPLL, ZSCAN21, STK11, ABHD15, CAMP, CXCL1, C19orf38, NUFIP1, IL27RA, C2CD2, ISL2,
GMFG, HBEGF, EPHX4, CCR6, SLC38A8, DNAH8, MYL10, TDRD6, FAM163A, LGI3, CDC20B, LDB3, PDYN, VGLL4, BHMT2, PRAC1, TRIM55, FAM135B, HMX1, OR2AG2, SSTR1, CABP4, THRSP, IL31RA, STRC,
LYZ, GSTM3, IL21R, TSSK1B, GPR149, FCGR2A, SLC22A10, CARD6, GPR22, POTEE, TCP11X2, MYBPC1, NUP35, PLEKHG7, TBATA, NLRP14, C5AR2, ITGB7, PDE6C, SULF1, TPRX1, CTRC, OR10A6, APOA2, NHLRC4,
GTSF1, NWD2, FAM186A, B4GALNT3, NPFFR1, LST1, TTLL12, PSORS1C1, C1orf105, PGAM5, ADIG, RNF17, BPIFC, RFPL3, KCNJ1, MAS1, NTS, TRAF3IP3, OR9H1, SERTM2, PADI1, ARSH, KCNK16, NBPF10, HAO2

Silenced gene: UROD
